Set: adrenoleukodystrophy DOID-10588 human GSE34308 sample 709
Species: Homo sapiens
Database: Enrichr library Disease Perturbations from GEO
Study: GSE34308
Set type: genes differentially expressed in disease samples or models against controls
Resource: http://www.ncbi.nlm.nih.gov/geo/

Up-regulated or higher (365):
ACTC1, ACTG2, ADA2, ADAM12, ADAMTS1, ADGRL4, AEBP1, AGA, AGTR1, ALDH1A3, ALYREF, AMIGO2, ANP32E, APOBEC3B, ARL6IP1, ASNS, ATF5, ATP6V1A, B3GALT2, BACE2, BAZ1A, BCAT1, BEX4, BGN, BHLHE40,
BNC1, BUB1B, C1orf54, C8orf88, CARD6, CASP7, CBFB, CBS, CCN2, CCN4, CCPG1, CDH11, CDH2, CDK1, CEBPG, CENPE, CEP55, CH25H, CHAMP1, CLGN, CLU, CMTR2, CNN1, COL11A1, COL12A1,
COL14A1, COL15A1, COL16A1, COL4A1, COL4A2, COL5A1, COL5A2, COL8A1, CPE, CREG1, CRISPLD2, CSRP2, CTH, CTHRC1, CXCL1, CXCL6, CXCL8, CYB5R4, CYTL1, DACT1, DBF4, DCBLD1, DCHS1, DDIT3, DDIT4,
DDX3Y, DEPTOR, DHRS3, DKK2, DLEU1, DLGAP5, DMTF1, DNAJC1, DNM3OS, DPT, DPY19L3, EDIL3, EDNRA, EEIG2, EGFL6, EGR2, EIF1AY, EIF2S3, EIF4EBP1, EIF5A, EN1, ENOPH1, EPB41L3, EPB41L4A-AS1, EPSTI1,
EVI2A, EXOSC8, FABP5, FAP, FBXO5, FGF7, FIBIN, FLG, FMOD, FNDC1, FZD1, GALC, GALNT12, GAS2L3, GAS7, GATA6, GCH1, GDF10, GFPT1, GGCT, GMNN, GOT1, GPAM, GPC4, GPC6,
GPCPD1, GPX7, GSTT1, GXYLT2, HAPLN1, HENMT1, HHAT, HINT3, HLX, HMCN1, HMOX1, HSPA13, HTR2A, ID1, ID2, ID2B, ID3, ID4, IER3, IFI44, IFI44L, IGDCC4, IL6, IL7R, INHBA,
IRS2, IRX1, ITGA11, ITGA4, ITGBL1, IVNS1ABP, JCAD, KCNG1, KCTD12, KCTD15, KDM5D, KIF11, LHX8, LIMCH1, LOC100506966, LOC100507248, LOC100508342, LOC100509635, LOC101929122, LOC102606465, LRP4, LRRC15, LTBP1, LTBP2, LYPLA1,
MAD2L1, MAGED4B, MALL, MDK, MED1, MEG8, MELK, MGP, MIR155HG, MIR214, MIR503, MIR503HG, MIS12, MLLT11, MME, MMP1, MMP3, MN1, MSANTD2, MT1M, MT1X, MTHFD2, MTLN, NCAPG2, NCR3LG1,
NDC80, NEXN, NFKBIZ, NIBAN1, NOX4, NR1D2, NREP, NRIP1, NTM, NUAK1, NUP155, NUSAP1, OGN, OPCML, OSBPL8, P4HA3, PAK1IP1, PALM, PAX8-AS1, PBK, PBX1, PCK2, PCSK1, PDGFD, PEAR1,
PFAS, PHACTR3, PHF5A, PHGDH, PI16, PIR, PITX2, PKDCC, PLOD2, PLPP4, PLXDC2, PMAIP1, PMEPA1, PNMA8A, POGLUT2, POPDC3, POSTN, PPP1R13L, PRAG1, PRC1, PRIM1, PRR15, PRTFDC1, PSAT1, PSG7,
PTER, PTGFR, PTPRN, RAB27A, RARRES2, RBBP8, RBMXL1, RCC2, RDH10, RFLNB, RHOBTB1, RLF, RLIG1, RPS4Y1, RRM2, RUFY3, RUMY4, SACK1D, SCG5, SCRG1, SECISBP2, SEL1L3, SEPHS2, SESN2, SETBP1,
SETP4, SFRP2, SGCD, SGCG, SGK1, SGPL1, SHMT2, SLC18B1, SLC19A2, SLC1A4, SLC20A1, SLC22A15, SLC26A2, SLC2A14, SLC2A3, SLC35F2, SLC38A1, SLC7A5, SMCO4, SMG1P3, SNAPC1, SNHG17, SNHG32, SORCS2, SOX4,
SOX9, SPDL1, SPHK1, SPON1, SRPRB, STAC, STT3A, SULF1, SULF2, SUPV3L1, SYBU, TAF1D, TCEAL7, TCF4, TCF7L2, TCIM, TENM4, THAP9-AS1, THBD, THUMPD1, TMEM100, TMEM154, TMEM260, TMEM263, TNFAIP6,
TNFSF4, TOP2A, TPD52L1, TRIB2, TRIB3, TRIL, TRIM59, TRIP13, TRMT13, TSEN15, TSPAN13, TSPYL5, TTK, TUSC3, TXLNGY, UBE2C, UBE2QL1, UCHL1, UHRF1, UNC5B, UNG, USP1, USP9Y, VCAM1, VCAN,
VEGFA, VLDLR, WARS1, WLS, WNT2, WNT5A, ZBED3, ZBTB8A, ZFAS1, ZFPM2, ZNF12, ZNF146, ZNF22, ZSWIM6, ZWINT

Down-regulated or lower (235):
A4GALT, ACKR4, ADAM33, ADAMTSL4, ADH1B, ADIRF, AHRR, AK1, AKR1C2, AKR1C3, ALDH3A1, ALDH3A2, ANKRD29, AOX1, APCDD1, APOBEC3C, ARSJ, ASS1, ATP2B4, BAG2, BEX1, BST2, C12orf75, C21orf91, CAMK2N1,
CAV1, CCN5, CCND1, CD59, CDA, CDC42EP2, CDON, CEMIP, CHST15, CHST7, CIMAP3, CKB, CLEC2B, CLEC3B, COL18A1, COL21A1, CORO6, CPNE1, CRABP2, CRELD1, CRYAB, CYYR1, DAPK1, DDB2, DHRS1,
DKK1, DNAJC6, DNASE1L1, DUSP23, DUSP4, ECM1, EMB, EMX2OS, ENG, EPDR1, EPHX1, F8, FGF5, FHL1, FNDC4, FOLR3, FOXF2, FOXL2, FOXQ1, FST, GABBR2, GAS6, GDF5, GLIS1, GSTM3,
GYS1, H1-2, H2AC19, H2AC6, H2BC12, H2BC12L, H2BC5, H2BC9, HAND2-AS1, HOXA11, HPCAL1, HSD3B7, HSPA2, HSPB3, HSPB6, HSPB7, IFFO1, IFI30, IFIT1, IGFBP4, IGFBP7, IL17RB, INA, INHBB, IRAG1,
ITGA3, ITGA7, KCNJ2, KRTAP1-5, LGALS3BP, LHX9, LINC00968, LINC01119, LMOD1, LOC100131564, LOC100288911, LOC100288985, LOC100289026, LOC100506100, LOC654342, LOC730101, LOX, LOXL1, LRRN4CL, LY6E, MAB21L1, MACIR, MAFF, MANSC1, MAPK3,
MASP1, MBNL1-AS1, MCOLN1, MEGF6, MGARP, MICAL1, MLPH, MMP24OS, MOXD1, MRGPRF, MRPS6, MYL9, NDNF, NLGN1, NPTX1, NRN1, NTN4, OSBPL3, OSR1, OSR2, PCDHGA10, PCOLCE2, PCYOX1, PDE1A, PDE7B,
PKIG, PLA2G15, PLCB4, PLEKHG4, PLEKHO2, PLPPR4, POLR2L, PPL, PRELP, PRUNE2, PSG1, PSG2, PSG3, PSG5, PSG6, PSG9, PSMB9, PTGDS, PTGS1, PUDP, PYCARD, RAB3B, RABGAP1, RASSF2, RCAN2,
RDH5, REV3L, RFLNA, RGMB, RIPK3, RNF182, RRAS, RRAS2, RSPO3, S100A4, S1PR3, SECTM1, SELENBP1, SELENOP, SEMA3A, SERPINB2, SH3BGRL3, SLC1A1, SLC27A1, SMIM3, SNED1, SOD3, ST6GALNAC5, STARD5, STC1,
STC2, STEAP3, STS, SVIL, SYNC, SYPL2, TAFA5, TAGLN2, TENT5B, TGFBR3, THBS4, THY1, TM4SF1, TMEM158, TMEM176A, TMEM255B, TMEM35A, TMT1B, TNFAIP2, TNFRSF11B, TNFRSF21, TNXB, TRIM47, TRPV2, USP53,
VEGFC, VIT, VSIR, VWCE, WFDC21P, WNT5B, XG, XIST, ZBED5-AS1, ZNF667-AS1
